# Haploid Oocytes Polar Genomes GSE79309 1

Organism: Homo sapiens
Source: Enrichr library RNAseq Automatic GEO Signatures Human
Set type: genes differentially expressed between conditions of a GEO RNA-seq study

Up-regulated or higher (250):
PKD1P6, VIM, SPC24, RP11-343C2.9, TCEA1P2, MMUT, SLC2A12, SYNM, CDH12P2, PCLAF, CTTNBP2, TUBBP5, FEZF1, SNRNP25, PARP1P1, KNTC1, SLC60A2, ZNF717, ADAMTS5, TTLL7, H4C8, TMED7-TICAM2, H2AC6, MRPS18AP1, CICP4,
LOC102723475, PDXDC1, WNT8B, XRRA1, H4C5, CLDN10, CYP4F35P, MROH6, SHTN1, NPIPA3, MGAT4C, AGAP10P, AKAP12, C1QL1, CDRT4, PCGF3, RP11-124L9.2, RPH3AL, CDK17, SOX3, RAET1K, NDUFB4, FAM171A1, SLC36A1, TEAD1,
RP11-231C14.4, JAM3, PLCB4, PAM, PDE3A, AKAP7, NAIP, SORBS2, GSDMD, COMMD6, SLITRK5, ADAMTSL4, PDE9A, H4C15, GTF2IP12, PPIL3, DRAM2, ADGRL3, AFF2, RYR2, DUT, WFIKKN1, BCHE, PCOLCE2, ARHGAP28,
DENND5B, CHRNB1, ZNF84, ZHX2, ACAT2, ADGRG6, ZNF664, RGPD2, SIPA1L2, NECAB2, ANKRD20A5P, CDH9, PTGR2, WDR97, RP11-577H5.5, HERC2P3, EIF3FP3, ATP1A2, BMS1P8, CCDC177, C22orf46P, MAN2A1, NPIPA1, CRYGFP, JAM2,
GLT8D1, ROBO2, UNC5A, SEMA3A, NPIPB11, POLRMTP1, GUCY1A2, IRAK1BP1, SEPTIN14P19, ANKRD20A11P, RPRD1A, FAT3, GAPDHP46, RGS5, TUBB2A, CALCRL, SEPTIN14, NOTUM, LIX1, GRM3, KIAA1549L, FAM86DP, LITAF, DPYSL5, CYP4F29P,
ADAMTSL1, TUBB8P7, TBC1D3D, TTC29, GREB1, GTF2H2B, CAP2, HPF1, PCDHA13, HNRNPA1P64, LYN, TMEM254, CPNE7, RP11-345J4.5, APIP, RNF182, FRAS1, TUBB8B, CRIPTO3, ITGA4, CPNE4, RGPD1, VAV3, FOXD1, CSTB,
SLFN13, PTPRD, PWP2, RP11-1212A22.4, GUSBP1, HERC2P2, ANO4, CBS, TMEM132C, HECTD4, AC145212.1, H2BC5, NPAS3, PAX8, WNK4, H2BC7, CLYBL, SEPTIN11, PM20D2, CCDC88A, RIOX2, FKBP5, CHD9, CALD1, AC011841.1,
DOC2B, MAP2, COL2A1, MAPK11, TENM3, ZNF704, SLC35F1, CHRM3, NME4, ADGRL4, H4C9, AC145212.2, RRAS, MET, RP11-423H2.1, SLC18A2, FGFBP3, LYNX1, RPA1, TRPC4, CHD7, MMP9, ZNF558, WIPF1, ITGA1,
KTN1, HSPA8P8, OSGIN1, ZDHHC11B, PIPSL, FLG, CEP152, LMOD1, ELMO1, RGS6, PCNX2, SLC47A1, GGT1, TSPAN10, COL8A1, ANKRD18B, GATD3, CRACD, HS3ST5, TUBB7P, AHI1, RP11-504P24.3, IGDCC3, FGD6, SUCLG2,
ABCC1, RP11-810K23.10, TTLL6, ULK4, FRG1BP, WASH7P, H4C14, MOXD1, ANKMY1, ANTXR1, GINS2, WNT7B, RGS17, FREM2, AC011043.2, RIC1, LIN7A, RNF2P1, FHOD3, RP5-1021I20.4, SLC12A1, H3C8, TEK, SFMBT2, GDF1

Down-regulated or lower (250):
CHRDL1, AGAP4, EEF1GP1, IFITM3, LOC102724560, ITIH5, PKD1P5, NOP56P1, ASMTL, RCC2, ZFP57, PARGP1, IL9RP3, NPIPA2, IGFBP4, PCDHGA10, NXPH4, A4GALT, JMJD7, PRKAB1, ABHD12B, RP11-805F19.4, SCN4A, NAPRT, TMPRSS2,
ZNF232, ACSM1, RP11-108K14.8, AC243734.1, GDF3, HHLA1, CFAP95, GBP4, TEX13B, ZNF572, CRYGEP, LRRK1, CTSF, RP11-619A10.1, ACP5, GLI1, TOMM40, F8A3, ZFP42, CHST11, NME6, ATIC, AMMECR1, RPS2P5, FAM220CP,
AP1M2, ABHD4, CDIP1, PIR, FXYD1, CLN8, MT-CYB, SAT1, TENT5B, GAS6, DPEP3, AJAP1, TUBB2B, EIF3C, ZNF560, TBC1D3K, ADCK1, ZNF528, CHIAP2, DMTN, GOLGA2P10, NEK3, AC007325.2, FEZF2, IFITM1,
FAM86B3P, EIF2S3, WDR72, ZNF649, NPIPB15, IGSF1, HSPA2, MBD3, PLAAT4, TMEM200B, OVOL1, RPL3P4, PLS3, TCEAL3, GPR108, NSG1, SYAP1, NAP1L3, IL9R, RTP1, CASP10, TNRC18P3, LRRC37A2, CDK16, TIMM50,
PCDHB7, ASNSP1, SUDS3P1, SLC13A4, USP11, PPP1R1B, PCDHB13, SREK1IP1, ZNF350, RP11-98J23.1, MYH7B, POU2AF1, NEFL, GNPDA1, AGAP7P, PSMD10, RAB17, IL6, PCSK9, SCGB3A2, AC009487.6, NPIPP1, CAPN6, BEX3, ARHGEF5,
PGPEP1L, GADD45G, HMBS, TRAPPC4, TUBB4B, WDR6, PIK3R1, VPS51, FCER2, ADAD2, SURF6, CTD-2311M21.2, SMN1, TXLNG, SPSB2, CTAGE8, GOLGA6L3P, CR1L, ZNF718, RP11-424C20.2, ARL17A, SHC2, PRKCG, DNAL1, LGI2,
ASS1, SLC44A3-AS1, FA2H, RP11-240B13.2, FXYD7, GPR75-ASB3, UBQLN4P1, LRRC37A, RASGEF1A, RPL14, LGI4, DNMT3L, C19orf33, PHOSPHO1, ATOSA, PTH1R, TFAM, TCEAL9, TSPY5P, NLRP12, POLRMT, WNT5A, NEFM, CIART, RP11-756P10.3,
STX16-NPEPL1, PCDHGB4, NPIPA5, LAMA2, PF4, EIF1AX, ACAN, ABCA11P, ARHGEF6, ATG4A, TBC1D7, EIF3F, ADGRF4, PNMA6A, NQO2, LINC01347, SOX15, RAP2C, RAD9A, CCDC80, DIAPH2, ATXN3, NDUFV2P1, TUBB8P8, ADA2,
RP11-848G14.5, RRAGB, PTCH1, HDGFP1, TBC1D3, NOP16, CH507-9B2.1, C4orf51, RBBP7, PCDHB8, RP13-608F4.5, SCNN1G, GAA, AC079250.1, CH507-9B2.5, UCKL1, PKP3, ZNF266, ITGA11, CHURC1-FNTB, COXFA4L2, AC007325.4, RPL39L, IFIT2, PLEKHA2,
NADSYN1, CORO6, TBC1D23, SRGAP2D, ALG13, ARSL, CES1, GABRP, RP11-511H9.3, CAMTA2, CPLX2, FGF19, SERTM2, GS1-184P14.2, ICOSLG, QDPR, OR7E12P, PLSCR2, ZSCAN2, PMM2, UPK3BL1, AGAP14P, CH507-9B2.3, CDK2AP1, WASL

Study: GSE79309
